Organism: Homo sapiens
Source: Enrichr library LINCS L1000 Chem Pert
Set type: genes differentially expressed after treatment with a drug or compound
Resource: https://clue.io/

Up-regulated or higher (44):
- AKR1B1 (aldo-keto reductase family 1 member B)
- AMFR (autocrine motility factor receptor)
- ARHGEF2 (Rho/Rac guanine nucleotide exchange factor 2)
- ATF4 (activating transcription factor 4)
- CDKN1C (cyclin dependent kinase inhibitor 1C)
- CHAC1 (ChaC glutathione specific gamma-glutamylcyclotransferase 1)
- DDIT3 (DNA damage inducible transcript 3)
- DDIT4 (DNA damage inducible transcript 4)
- DUSP1 (dual specificity phosphatase 1)
- G0S2 (G0/G1 switch 2)
- GADD45A (growth arrest and DNA damage inducible alpha)
- GADD45B (growth arrest and DNA damage inducible beta)
- H1-0 (H1.0 linker histone)
- HOXA5 (homeobox A5)
- IFRD1 (interferon related developmental regulator 1)
- IGHM (immunoglobulin heavy constant mu)
- IGL (immunoglobulin lambda locus)
- JCHAIN (joining chain of multimeric IgA and IgM)
- KIAA0753 (KIAA0753)
- MET (MET proto-oncogene, receptor tyrosine kinase)
- MT1G (metallothionein 1G)
- MTHFD2 (methylenetetrahydrofolate dehydrogenase (NADP+ dependent) 2, methenyltetrahydrofolate cyclohydrolase)
- PKN2 (protein kinase N2)
- PLAGL1 (PLAG1 like zinc finger 1)
- PMAIP1 (phorbol-12-myristate-13-acetate-induced protein 1)
- PSPH (phosphoserine phosphatase)
- PXDN (peroxidasin)
- RGS2 (regulator of G protein signaling 2)
- S100A2 (S100 calcium binding protein A2)
- SAT1 (spermidine/spermine N1-acetyltransferase 1)
- SEC11A (SEC11 homolog A, signal peptidase complex subunit)
- SET (SET nuclear proto-oncogene)
- SGCE (sarcoglycan epsilon)
- SLC25A36 (solute carrier family 25 member 36)
- SLC35A3 (solute carrier family 35 member A3)
- STC2 (stanniocalcin 2)
- STX1A (syntaxin 1A)
- TFPI2 (tissue factor pathway inhibitor 2)
- TNNT1 (troponin T1, slow skeletal type)
- TRA2A (transformer 2 alpha homolog)
- TSC22D3 (TSC22 domain family member 3)
- TXNIP (thioredoxin interacting protein)
- UFM1 (ubiquitin fold modifier 1)
- VTCN1 (V-set domain containing T cell activation inhibitor 1)

Down-regulated or lower (35):
ABCG2 ADI1 AGT ARHGDIA CCL20 COL1A1 COL6A1 DDX3X FABP1 FZD7 GAL HSPA2 ITGB2 LSS LTF MAP7 NEFH NREP PDPN PI3 PIR PTGDS RCAN2 RNASET2 RRS1
S100A8 S100A9 SCD SDC2 SLC6A8 TDO2 TMEM158 TPM4 TSPAN7 ZFP36L2

Gene set: LJP005 MDAMB231 3H-CP466722-10
